CPC001 HA1E 24H-aloisine-10.0
Homo sapiens, Enrichr library LINCS L1000 Chem Pert

Set type: genes differentially expressed after treatment with a drug or compound
Resource: https://clue.io/

Up-regulated or higher (47):
- ABCA5 (ATP binding cassette subfamily A member 5)
- ALG12 (ALG12 alpha-1,6-mannosyltransferase)
- ANKRD12 (ankyrin repeat domain 12)
- AOX1 (aldehyde oxidase 1)
- ATG3 (autophagy related 3)
- ATP2B4 (ATPase plasma membrane Ca2+ transporting 4)
- BBIP1 (BBSome interacting protein 1)
- BLNK (B cell linker)
- BLOC1S1 (biogenesis of lysosomal organelles complex 1 subunit 1)
- BRD3OS (BRD3 opposite strand)
- C6orf62 (chromosome 6 open reading frame 62)
- CACNB1 (calcium voltage-gated channel auxiliary subunit beta 1)
- CASKIN2 (CASK interacting protein 2)
- CCL5 (C-C motif chemokine ligand 5)
- CD81 (CD81 molecule)
- CLCNKB (chloride voltage-gated channel Kb)
- CLEC7A (C-type lectin domain containing 7A)
- CYP2A7P1 (cytochrome P450 family 2 subfamily A member 7 pseudogene 1)
- DCAF8 (DDB1 and CUL4 associated factor 8)
- DGCR6L (DiGeorge syndrome critical region gene 6 like)
- DIDO1 (death inducer-obliterator 1)
- EHMT1 (euchromatic histone lysine methyltransferase 1)
- EIF5A (eukaryotic translation initiation factor 5A)
- EP300 (EP300 lysine acetyltransferase)
- ETF1 (eukaryotic translation termination factor 1)
- FOSL1 (FOS like 1, AP-1 transcription factor subunit)
- GABBR1 (gamma-aminobutyric acid type B receptor subunit 1)
- GET1 (guided entry of tail-anchored proteins factor 1)
- GRIN1 (glutamate ionotropic receptor NMDA type subunit 1)
- GZMK (granzyme K)
- HESX1 (HESX homeobox 1)
- HTT (huntingtin)
- ITGB4 (integrin subunit beta 4)
- KRIT1 (KRIT1 ankyrin repeat containing)
- LMAN1 (lectin, mannose binding 1)
- MCOLN1 (mucolipin TRP cation channel 1)
- MYLK (myosin light chain kinase)
- NALF2 (NALCN channel auxiliary factor 2)
- NPAT (nuclear protein, coactivator of histone transcription)
- P2RY14 (purinergic receptor P2Y14)
- PIP (prolactin induced protein)
- QTGAL (queuosine-tRNA galactosyltransferase)
- RAB11FIP2 (RAB11 family interacting protein 2)
- RBCK1 (RANBP2-type and C3HC4-type zinc finger containing 1)
- SGF29 (SAGA complex associated factor 29)
- XBP1 (X-box binding protein 1)
- ZNF10 (zinc finger protein 10)

Down-regulated or lower (34):
ADAM28, AKT1, ASF1A, ASMT, ATN1, ATP6V0A1, ATRX, BCAR3, BTD, CARMIL1, CDKN2D, CEP57, CEP76, CRBN, DKFZP434A062, DYRK1B, FOXM1, GJB3, GTF2E2, HUNK, HUS1, IGHM, ITGA2, NPR2, NPR3,
NPRL3, NRIP3, NSMAF, PTPRC, SMYD3, STAMBP, TFEB, WASHC3, WFDC8
